# TCF24

Organism: Homo sapiens
Source: Harmonizome dataset CM4AI KOLF21J CRISPRi Gene Perturbation Atlas
Set type: gene perturbation
Association: gene-gene perturbation associations by differential expression of gene A following perturbation of gene B
Measurement: gene expression by RNA-seq

transcription factor 24.  (NCBI Entrez Gene Database, 100129654)

Increased expression (199):
S100A2, FXYD2, ITGB3, VSTM1, ACKR3, TNFSF10, CERS3, LRRN4CL, UCP1, FAM167B, GLYAT, TRPM1, C10orf67, TLR2, MEIG1, CHADL, SLC36A2, CNR2, ADAMTSL4-AS2, KCNE1, OIT3, HHIPL2, KLHL35, SLC26A3, SLCO1B3,
TNFRSF13B, SCG2, MMP20, CCDC116, ENPP6, TMPRSS11D, HLX, MAP3K7CL, CD1C, PNOC, TMEM121, SHE, TXNDC8, MS4A14, PCDH8, CYP4F12, CXCL1, SPRR1B, FHL5, AIFM3, ADTRP, TM4SF5, ADRB2, PLIN1, OXT,
KIF1C-AS1, PNLIPRP1, CEACAM6, SLC2A5, TMPRSS7, LY6K, C15orf62, SDR16C5, SYT15, RTL9, CBY2, LOC124906010, OOSP4B, CFAP97D2, H4C14, MINDY4B, LY6L, TEX46, H2BW1, ABCB11, WNT9B, FGFBP1, C1orf87, PCDHB11, PTPRQ,
CAPN14, DNMT3L, SLC22A16, SYCP2, P2RY6, CLDN2, MAG, VCX3A, SBSN, CLDN24, C1QL3, SLC9A3, ADGRG1, NHLRC4, LIX1, TAS2R5, DIO3, TEKT2, CLEC4C, TAF7L, CAMK2B, CDHR5, CXCR3, GP5, C18orf63,
RGS18, CYP8B1, CPSF4L, AKR1B15, GAL3ST2, PCDHGB4, MBOAT4, ALAS2, HP, TCF21, ODF1, AGXT2, CCDC170, GOLGA8T, POU4F1, LYPD5, LHX5, TF, RIPPLY2, HLA-DQA1, TTC16, PRDM9, P2RX1, P2RX6, RHOXF2,
TEKT5, CLEC18C, P2RY13, LMOD2, ABCA10, LST1, VTCN1, CHRNB2, LOC105378220, APOA5, CFAP53, TMPRSS12, RAMP3, GALK2, TGM5, SLX1B, EMC6, PITX3, ICAM5, ETV2, AIRE, FGF17, CYP2W1, ACOT12, PRDM13,
HMX1, STOML3, TMC3, SLC22A2, MIA3, FOXP3, ATF5, ANGPT1, ZNF350, FRS2, CASTOR2, ACOX2, ACTA1, TIAM2, ADGRD2, OLA1, CCDC61, TNS3, B3GAT3, ZSCAN2, PPM1F, SPSB3, RPS6KA2, PEX19, FBLN2,
CCDC124, ZNF737, CHFR, INSL6, TBC1D3L, TMEM120B, SPRYD4, PIGS, ELOA, GAL, SMARCD3, DEGS2, B2M, RTN3, MIB1, SLC16A5, COBL, GPHA2, CBFA2T3, BMX, NDNF, BHMT, NAT1, SLC13A3

Decreased expression (115):
- TERB1 (telomere repeat binding bouquet formation protein 1)
- GDPD4 (glycerophosphodiester phosphodiesterase domain containing 4)
- TIE1 (tyrosine kinase with immunoglobulin like and EGF like domains 1)
- ABCC3 (ATP binding cassette subfamily C member 3)
- MYZAP (myocardial zonula adherens protein)
- MAP3K19 (mitogen-activated protein kinase kinase kinase 19)
- ZNF396 (zinc finger protein 396)
- CLNK (cytokine dependent hematopoietic cell linker)
- ADAM20 (ADAM metallopeptidase domain 20)
- EFCAB9 (EF-hand calcium binding domain 9)
- TGFB3 (transforming growth factor beta 3)
- CEBPA (CCAAT enhancer binding protein alpha)
- C8orf48 (chromosome 8 open reading frame 48)
- RNF112 (ring finger protein 112)
- PRSS51 (serine protease 51)
- AKAP14 (A-kinase anchoring protein 14)
- GYPE (glycophorin E (MNS blood group))
- BRINP3 (BMP/retinoic acid inducible neural specific 3)
- SLC16A8 (solute carrier family 16 member 8)
- NRROS (negative regulator of reactive oxygen species)
- KCNJ4 (potassium inwardly rectifying channel subfamily J member 4)
- UNC13C (unc-13 homolog C)
- FOXJ1 (forkhead box J1)
- SPON2 (spondin 2)
- MUC1 (mucin 1, cell surface associated)
- SGCG (sarcoglycan gamma)
- IGFL4 (IGF like family member 4)
- PRM1 (protamine 1)
- LTBP2 (latent transforming growth factor beta binding protein 2)
- ADRA2A (adrenoceptor alpha 2A)
- CFAP299 (cilia and flagella associated protein 299)
- SLCO2B1 (solute carrier organic anion transporter family member 2B1)
- ACP4 (acid phosphatase 4)
- SDS (serine dehydratase)
- CTSF (cathepsin F)
- MOG (myelin oligodendrocyte glycoprotein)
- C1orf105 (chromosome 1 open reading frame 105)
- GPR150 (G protein-coupled receptor 150)
- RIN1 (Ras and Rab interactor 1)
- SERPINB8 (serpin family B member 8)
- PCDH20 (protocadherin 20)
- ETV3L (ETS variant transcription factor 3 like)
- LRRN4 (leucine rich repeat neuronal 4)
- PRSS27 (serine protease 27)
- SLC47A1 (solute carrier family 47 member 1)
- EMP1 (epithelial membrane protein 1)
- SEPTIN5 (septin 5)
- TEKTIP1 (tektin bundle interacting protein 1)
- FIBIN (fin bud initiation factor homolog)
- PDE1C (phosphodiesterase 1C)
- CORO1A (coronin 1A)
- DNAJC10 (DnaJ heat shock protein family (Hsp40) member C10)
- ZNF738 (zinc finger protein 738)
- MAU2 (MAU2 sister chromatid cohesion factor)
- ZNF112 (zinc finger protein 112)
- TMPRSS11E (transmembrane serine protease 11E)
- PRXL2C (peroxiredoxin like 2C)
- EIF5B (eukaryotic translation initiation factor 5B)
- BRD1 (bromodomain containing 1)
- OTUD7A (OTU deubiquitinase 7A)
- MANEA (mannosidase endo-alpha)
- SERAC1 (serine active site containing 1)
- P2RY11 (purinergic receptor P2Y11)
- SGMS2 (sphingomyelin synthase 2)
- UFSP2 (UFM1 specific peptidase 2)
- PCDH19 (protocadherin 19)
- ARRDC4 (arrestin domain containing 4)
- C7orf78 (chromosome 7 open reading frame 78)
- MEDAG (mesenteric estrogen dependent adipogenesis)
- ZFP69 (ZFP69 zinc finger protein)
- NDUFV1 (NADH:ubiquinone oxidoreductase core subunit V1)
- MAP1LC3B (microtubule associated protein 1 light chain 3 beta)
- HSD17B8 (hydroxysteroid 17-beta dehydrogenase 8)
- STAT2 (signal transducer and activator of transcription 2)
- EPHA2 (EPH receptor A2)
- GYPC (glycophorin C (Gerbich blood group))
- MARVELD3 (MARVEL domain containing 3)
- MYADM (myeloid associated differentiation marker)
- NDUFA8 (NADH:ubiquinone oxidoreductase subunit A8)
- ADCK2 (aarF domain containing kinase 2)
- NELL1 (neural EGFL like 1)
- ELMOD1 (ELMO domain containing 1)
- KIAA1549 (KIAA1549)
- RAPSN (receptor associated protein of the synapse)
- OR1F1 (olfactory receptor family 1 subfamily F member 1)
- TSNAXIP1 (translin associated factor X interacting protein 1)
- SCG3 (secretogranin III)
- TRIM47 (tripartite motif containing 47)
- OTOG (otogelin)
- BATF2 (basic leucine zipper ATF-like transcription factor 2)
- SLC45A4 (solute carrier family 45 member 4)
- TP53I13 (tumor protein p53 inducible protein 13)
- SLC4A2 (solute carrier family 4 member 2)
- TFB2M (transcription factor B2, mitochondrial)
- CHPF2 (chondroitin polymerizing factor 2)
- NGEF (neuronal guanine nucleotide exchange factor)
- IFT70B (intraflagellar transport 70B)
- PAXBP1 (PAX3 and PAX7 binding protein 1)
- PRR11 (proline rich 11)
- SYS1 (SYS1 golgi trafficking protein)
- BOD1L1 (biorientation of chromosomes in cell division 1 like 1)
- CUL7 (cullin 7)
- NXT2 (nuclear transport factor 2 like export factor 2)
- LRRFIP2 (LRR binding FLII interacting protein 2)
- FIZ1 (FLT3 interacting zinc finger 1)
- PEPD (peptidase D)
- PPP1R1B (protein phosphatase 1 regulatory inhibitor subunit 1B)
- RPS24 (ribosomal protein S24)
- NBPF19 (NBPF member 19)
- GLTP (glycolipid transfer protein)
- UBE4A (ubiquitination factor E4A)
- ASPSCR1 (ASPSCR1 tether for SLC2A4, UBX domain containing)
- OGG1 (8-oxoguanine DNA glycosylase)
- KANSL2 (KAT8 regulatory NSL complex subunit 2)
- CDH7 (cadherin 7)
